Levobupivacaine (hydrochloride)_HT-29
Homo sapiens, Harmonizome dataset Tahoe Therapeutics Tahoe 100M Perturbation Atlas

Levobupivacaine (hydrochloride) perturbation in HT-29 cell line (Tahoe Therapeutics)

Set type: drug perturbation
Association: gene-drug perturbation associations by differential expression of gene following drug perturbation
Measurement: gene expression by RNA-seq

Increased expression (100):
- HSP90B1 (heat shock protein 90 beta family member 1)
- EXT1 (exostosin glycosyltransferase 1)
- HYOU1 (hypoxia up-regulated 1)
- HNRNPA2B1 (heterogeneous nuclear ribonucleoprotein A2/B1)
- ADARB1 (adenosine deaminase RNA specific B1)
- RACK1 (receptor for activated C kinase 1)
- DNAJC3 (DnaJ heat shock protein family (Hsp40) member C3)
- EEF2 (eukaryotic translation elongation factor 2)
- GCLC (glutamate-cysteine ligase catalytic subunit)
- SLC2A1 (solute carrier family 2 member 1)
- ATXN1 (ataxin 1)
- INTS6 (integrator complex subunit 6)
- TXNRD1 (thioredoxin reductase 1)
- PCCA (propionyl-CoA carboxylase subunit alpha)
- HSP90AB1 (heat shock protein 90 alpha family class B member 1)
- DST (dystonin)
- PPP1R15A (protein phosphatase 1 regulatory subunit 15A)
- SMAD3 (SMAD family member 3)
- EEF1A1 (eukaryotic translation elongation factor 1 alpha 1)
- RPL3 (ribosomal protein L3)
- HUWE1 (HECT, UBA and WWE domain containing E3 ubiquitin protein ligase 1)
- HSPA5 (heat shock protein family A (Hsp70) member 5)
- TRA2A (transformer 2 alpha homolog)
- PTEN (phosphatase and tensin homolog)
- GOLGA4 (golgin A4)
- HM13 (histocompatibility minor 13)
- NUP58 (nucleoporin 58)
- MBNL2 (muscleblind like splicing regulator 2)
- PGM3 (phosphoglucomutase 3)
- VEGFA (vascular endothelial growth factor A)
- CSNK1A1 (casein kinase 1 alpha 1)
- GBE1 (1,4-alpha-glucan branching enzyme 1)
- RBM39 (RNA binding motif protein 39)
- CEMIP2 (cell migration inducing hyaluronidase 2)
- HNRNPA1 (heterogeneous nuclear ribonucleoprotein A1)
- ARHGEF12 (Rho guanine nucleotide exchange factor 12)
- SUCO (SUN domain containing ossification factor)
- SF3B1 (splicing factor 3b subunit 1)
- SND1 (staphylococcal nuclease and tudor domain containing 1)
- FAM91A1 (family with sequence similarity 91 member A1)
- USP9X (ubiquitin specific peptidase 9 X-linked)
- GFPT1 (glutamine--fructose-6-phosphate transaminase 1)
- OGA (O-GlcNAcase)
- EIF4B (eukaryotic translation initiation factor 4B)
- TUFT1 (tuftelin 1)
- DNAJC5 (DnaJ heat shock protein family (Hsp40) member C5)
- TMF1 (TATA element modulatory factor 1)
- NCKAP1 (NCK associated protein 1)
- DSPP (dentin sialophosphoprotein)
- HSPA9 (heat shock protein family A (Hsp70) member 9)
- SLC9D1 (solute carrier family 9 member D1)
- GIGYF2 (GRB10 interacting GYF protein 2)
- OGT (O-linked N-acetylglucosamine (GlcNAc) transferase)
- SBF2 (SET binding factor 2)
- SRRM1 (serine and arginine repetitive matrix 1)
- HNRNPC (heterogeneous nuclear ribonucleoprotein C)
- FNIP1 (folliculin interacting protein 1)
- CALR (calreticulin)
- BTBD9 (BTB domain containing 9)
- STT3A (STT3 oligosaccharyltransferase complex catalytic subunit A)
- PSPC1 (paraspeckle component 1)
- SPTBN1 (spectrin beta, non-erythrocytic 1)
- SEL1L (SEL1L adaptor subunit of SYVN1 ubiquitin ligase)
- HERC1 (HECT and RLD domain containing E3 ubiquitin protein ligase family member 1)
- PJA2 (praja ring finger ubiquitin ligase 2)
- XPOT (exportin for tRNA)
- TMED2 (transmembrane p24 trafficking protein 2)
- HSPA8 (heat shock protein family A (Hsp70) member 8)
- TRPS1 (transcriptional repressor GATA binding 1)
- PDIA6 (protein disulfide isomerase family A member 6)
- HERPUD1 (homocysteine inducible ER protein with ubiquitin like domain 1)
- MKRN1 (makorin ring finger protein 1)
- UBN2 (ubinuclein 2)
- HELZ (helicase with zinc finger)
- FHIP1A (FHF complex subunit HOOK interacting protein 1A)
- LIN7C (lin-7 cell polarity scaffold C)
- PHF20L1 (PHD finger protein 20 like 1)
- PDIA4 (protein disulfide isomerase family A member 4)
- HSPD1 (heat shock protein family D (Hsp60) member 1)
- GLS2 (glutaminase 2)
- TAF1D (TATA-box binding protein associated factor, RNA polymerase I subunit D)
- KMT2C (lysine methyltransferase 2C)
- LSM14A (LSM14A mRNA processing body assembly factor)
- IARS1 (isoleucyl-tRNA synthetase 1)
- NFE2L1 (NFE2 like bZIP transcription factor 1)
- KDM6A (lysine demethylase 6A)
- CTBP2 (C-terminal binding protein 2)
- SFPQ (splicing factor proline and glutamine rich)
- CLTC (clathrin heavy chain)
- PDIA3 (protein disulfide isomerase family A member 3)
- CNBP (CCHC-type zinc finger nucleic acid binding protein)
- ZMYM2 (zinc finger MYM-type containing 2)
- YBX1 (Y-box binding protein 1)
- DSCAM (DS cell adhesion molecule)
- FUBP1 (far upstream element binding protein 1)
- ZFC3H1 (zinc finger C3H1-type containing)
- ARHGAP29 (Rho GTPase activating protein 29)
- UACA (uveal autoantigen with coiled-coil domains and ankyrin repeats)
- LARP1B (La ribonucleoprotein 1B)
- APLP2 (amyloid beta precursor like protein 2)

Decreased expression (100):
- GAPDH (glyceraldehyde-3-phosphate dehydrogenase)
- TPT1 (tumor protein, translationally-controlled 1)
- SLC12A2 (solute carrier family 12 member 2)
- LOC102724023 (glutamine amidotransferase class 1 domain containing 3B)
- PTMA (prothymosin alpha)
- ITPKC (inositol-trisphosphate 3-kinase C)
- FTL (ferritin light chain)
- ATP1B1 (ATPase Na+/K+ transporting subunit beta 1)
- KRT20 (keratin 20)
- RPS6 (ribosomal protein S6)
- MYH14 (myosin heavy chain 14)
- TMSB10 (thymosin beta 10)
- AHNAK (AHNAK nucleoprotein)
- SCD (stearoyl-CoA desaturase)
- NECTIN2 (nectin cell adhesion molecule 2)
- ACTG1 (actin gamma 1)
- RPLP1 (ribosomal protein lateral stalk subunit P1)
- S100A10 (S100 calcium binding protein A10)
- PGK1 (phosphoglycerate kinase 1)
- LYZ (lysozyme)
- KRT19 (keratin 19)
- EGR1 (early growth response 1)
- PLAUR (plasminogen activator, urokinase receptor)
- CD55 (CD55 molecule (Cromer blood group))
- B2M (beta-2-microglobulin)
- RPS19 (ribosomal protein S19)
- RPS24 (ribosomal protein S24)
- S100A6 (S100 calcium binding protein A6)
- EZR (ezrin)
- ANXA2 (annexin A2)
- ZMYND8 (zinc finger MYND-type containing 8)
- TMEM123 (transmembrane protein 123)
- POTEF (POTE ankyrin domain family member F)
- ACTN4 (actinin alpha 4)
- ID1 (inhibitor of DNA binding 1)
- LMO7 (LIM domain 7)
- RPS16 (ribosomal protein S16)
- RPL35A (ribosomal protein L35a)
- CD2AP (CD2 associated protein)
- SERPINA1 (serpin family A member 1)
- FRY (FRY microtubule binding protein)
- JUN (Jun proto-oncogene, AP-1 transcription factor subunit)
- RPS13 (ribosomal protein S13)
- KRT18 (keratin 18)
- RPS11 (ribosomal protein S11)
- RAB7A (RAB7A, member RAS oncogene family)
- RPLP0 (ribosomal protein lateral stalk subunit P0)
- WASF2 (WASP family member 2)
- RPLP2 (ribosomal protein lateral stalk subunit P2)
- TMC5 (transmembrane channel like 5)
- MUC13 (mucin 13, cell surface associated)
- BAIAP2L1 (BAR/IMD domain containing adaptor protein 2 like 1)
- TBL1XR1 (TBL1X/Y related 1)
- B4GALT5 (beta-1,4-galactosyltransferase 5)
- KLF3 (KLF transcription factor 3)
- SAMD12 (sterile alpha motif domain containing 12)
- EPS8 (EGFR pathway substrate 8, signaling adaptor)
- PKM (pyruvate kinase M1/2)
- RPL34 (ribosomal protein L34)
- RPL28 (ribosomal protein L28)
- ERC2 (ELKS/RAB6-interacting/CAST family member 2)
- RPS8 (ribosomal protein S8)
- DIAPH2 (diaphanous related formin 2)
- RHPN2 (rhophilin Rho GTPase binding protein 2)
- LDHA (lactate dehydrogenase A)
- LGALS4 (galectin 4)
- RAD21 (RAD21 cohesin complex component)
- RPS23 (ribosomal protein S23)
- RPS5 (ribosomal protein S5)
- ST14 (ST14 transmembrane serine protease matriptase)
- ENO1 (enolase 1)
- KRT8 (keratin 8)
- STK24 (serine/threonine kinase 24)
- GCC2 (GRIP and coiled-coil domain containing 2)
- LMNA (lamin A/C)
- RPL31 (ribosomal protein L31)
- WDR45B (WD repeat domain 45B)
- ROCK2 (Rho associated coiled-coil containing protein kinase 2)
- JUP (junction plakoglobin)
- ELF3 (E74 like ETS transcription factor 3)
- TRIB1 (tribbles pseudokinase 1)
- RPS21 (ribosomal protein S21)
- CAMK2D (calcium/calmodulin dependent protein kinase II delta)
- YWHAB (tyrosine 3-monooxygenase/tryptophan 5-monooxygenase activation protein beta)
- ETV6 (ETS variant transcription factor 6)
- RPL7A (ribosomal protein L7a)
- RNF213 (ring finger protein 213)
- RPL27A (ribosomal protein L27a)
- RPS25 (ribosomal protein S25)
- RPL19 (ribosomal protein L19)
- TRIM56 (tripartite motif containing 56)
- RPS27A (ribosomal protein S27a)
- MMP7 (matrix metallopeptidase 7)
- RHEB (Ras homolog, mTORC1 binding)
- ARPC2 (actin related protein 2/3 complex subunit 2)
- NPEPPS (aminopeptidase puromycin sensitive)
- C6orf132 (chromosome 6 open reading frame 132)
- SEMA4B (semaphorin 4B)
- ACACA (acetyl-CoA carboxylase alpha)
- NPC1 (NPC intracellular cholesterol transporter 1)
